# LJP006 HME1 3H-OSI-027-1.11

Organism: Homo sapiens
Source: Enrichr library LINCS L1000 Chem Pert
Set type: genes differentially expressed after treatment with a drug or compound
Resource: https://clue.io/

Up-regulated or higher (81):
- ADD3 (adducin 3)
- ADIRF (adipogenesis regulatory factor)
- ARID5B (AT-rich interaction domain 5B)
- ATF3 (activating transcription factor 3)
- BIRC2 (baculoviral IAP repeat containing 2)
- CCK (cholecystokinin)
- CCN2 (cellular communication network factor 2)
- CCNG2 (cyclin G2)
- CD55 (CD55 molecule (Cromer blood group))
- CDKN1A (cyclin dependent kinase inhibitor 1A)
- CDKN1C (cyclin dependent kinase inhibitor 1C)
- CHEK2 (checkpoint kinase 2)
- CHIC2 (cysteine rich hydrophobic domain 2)
- CLCA1 (chloride channel accessory 1)
- CLEC2B (C-type lectin domain family 2 member B)
- CX3CR1 (C-X3-C motif chemokine receptor 1)
- CXCL1 (C-X-C motif chemokine ligand 1)
- CXCL3 (C-X-C motif chemokine ligand 3)
- CXCL8 (C-X-C motif chemokine ligand 8)
- CXCR4 (C-X-C motif chemokine receptor 4)
- CYBB (cytochrome b-245 beta chain)
- DHRS3 (dehydrogenase/reductase 3)
- DNAJB2 (DnaJ heat shock protein family (Hsp40) member B2)
- DUSP6 (dual specificity phosphatase 6)
- EIF2S3 (eukaryotic translation initiation factor 2 subunit gamma)
- FBLN2 (fibulin 2)
- FCGR2A (Fc gamma receptor IIa)
- FOSB (FosB proto-oncogene, AP-1 transcription factor subunit)
- G0S2 (G0/G1 switch 2)
- GDF15 (growth differentiation factor 15)
- GMDS (GDP-mannose 4,6-dehydratase)
- H2AC6 (H2A clustered histone 6)
- HBP1 (HMG-box transcription factor 1)
- HSPA6 (heat shock protein family A (Hsp70) member 6)
- ICAM1 (intercellular adhesion molecule 1)
- ID2 (inhibitor of DNA binding 2)
- IER3 (immediate early response 3)
- IER5 (immediate early response 5)
- IFI6 (interferon alpha inducible protein 6)
- IFITM1 (interferon induced transmembrane protein 1)
- IGF2BP3 (insulin like growth factor 2 mRNA binding protein 3)
- IL1B (interleukin 1 beta)
- KAT6B (lysine acetyltransferase 6B)
- KLF4 (KLF transcription factor 4)
- KLF7 (KLF transcription factor 7)
- LITAF (lipopolysaccharide induced TNF factor)
- LPAR2 (lysophosphatidic acid receptor 2)
- LUM (lumican)
- MAFB (MAF bZIP transcription factor B)
- MAFF (MAF bZIP transcription factor F)
- MAP3K8 (mitogen-activated protein kinase kinase kinase 8)
- MET (MET proto-oncogene, receptor tyrosine kinase)
- NR3C1 (nuclear receptor subfamily 3 group C member 1)
- NRGN (neurogranin)
- NT5E (5'-nucleotidase ecto)
- PAPSS2 (3'-phosphoadenosine 5'-phosphosulfate synthase 2)
- PELI1 (pellino E3 ubiquitin protein ligase 1)
- PIK3IP1 (phosphoinositide-3-kinase interacting protein 1)
- PLAT (plasminogen activator, tissue type)
- PPP1R15A (protein phosphatase 1 regulatory subunit 15A)
- PSPH (phosphoserine phosphatase)
- PTGS2 (prostaglandin-endoperoxide synthase 2)
- RAP1GAP2 (RAP1 GTPase activating protein 2)
- RBM47 (RNA binding motif protein 47)
- RELB (RELB proto-oncogene, NF-kB subunit)
- RETREG1 (reticulophagy regulator 1)
- RGS2 (regulator of G protein signaling 2)
- RND3 (Rho family GTPase 3)
- SAT1 (spermidine/spermine N1-acetyltransferase 1)
- SLC16A6 (solute carrier family 16 member 6)
- SMAD3 (SMAD family member 3)
- SOX9 (SRY-box transcription factor 9)
- TFPI2 (tissue factor pathway inhibitor 2)
- TNFAIP6 (TNF alpha induced protein 6)
- TNFRSF10B (TNF receptor superfamily member 10b)
- TSC22D3 (TSC22 domain family member 3)
- TSPAN8 (tetraspanin 8)
- UCP2 (uncoupling protein 2)
- VCAN (versican)
- VNN1 (vanin 1)
- WIF1 (Wnt inhibitory factor 1)

Down-regulated or lower (59):
- ADARB1 (adenosine deaminase RNA specific B1)
- AHSG (alpha 2-HS glycoprotein)
- AKR1C2 (aldo-keto reductase family 1 member C2)
- AKR1C3 (aldo-keto reductase family 1 member C3)
- ALB (albumin)
- ALDH3A1 (aldehyde dehydrogenase 3 family member A1)
- APOA2 (apolipoprotein A2)
- CCNE2 (cyclin E2)
- CDC25A (cell division cycle 25A)
- CSTA (cystatin A)
- DDIT4 (DNA damage inducible transcript 4)
- FABP5 (fatty acid binding protein 5)
- FASTKD5 (FASTK mitochondrial RNA regulator 5)
- FGA (fibrinogen alpha chain)
- GATM (glycine amidinotransferase)
- GSTA1 (glutathione S-transferase alpha 1)
- GZMB (granzyme B)
- HACD1 (3-hydroxyacyl-CoA dehydratase 1)
- HPGD (15-hydroxyprostaglandin dehydrogenase)
- IGHM (immunoglobulin heavy constant mu)
- IGKC (immunoglobulin kappa constant)
- IGKV1-5 (immunoglobulin kappa variable 1-5)
- IGL (immunoglobulin lambda locus)
- IGLJ3 (immunoglobulin lambda joining 3)
- IGLL3P (immunoglobulin lambda like polypeptide 3, pseudogene)
- IGLV2-23 (immunoglobulin lambda variable 2-23)
- IKBKE (inhibitor of nuclear factor kappa B kinase subunit epsilon)
- KRT13 (keratin 13)
- KRT5 (keratin 5)
- LAPTM4B (lysosomal protein transmembrane 4 beta)
- LYZ (lysozyme)
- MYH10 (myosin heavy chain 10)
- NOP16 (NOP16 nucleolar protein)
- NXN (nucleoredoxin)
- PMM2 (phosphomannomutase 2)
- PNN (pinin, desmosome associated protein)
- POLR2I (RNA polymerase II subunit I)
- PPP1R3C (protein phosphatase 1 regulatory subunit 3C)
- RRS1 (regulator of ribosome synthesis 1)
- S100A8 (S100 calcium binding protein A8)
- SEMA4C (semaphorin 4C)
- SERPINB3 (serpin family B member 3)
- SLC16A1 (solute carrier family 16 member 1)
- SLC27A2 (solute carrier family 27 member 2)
- SLC39A14 (solute carrier family 39 member 14)
- SLC5A6 (solute carrier family 5 member 6)
- SPP1 (secreted phosphoprotein 1)
- SPTSSA (serine palmitoyltransferase small subunit A)
- SRGN (serglycin)
- TF (transferrin)
- TIMM17A (translocase of inner mitochondrial membrane 17A)
- TNS3 (tensin 3)
- TSPYL5 (TSPY like 5)
- TTR (transthyretin)
- TUBB6 (tubulin beta 6 class V)
- WT1 (WT1 transcription factor)
- XIST (X inactive specific transcript)
- YTHDF1 (YTH N6-methyladenosine RNA binding protein F1)
- ZNF512B (zinc finger protein 512B)
